Organism: Homo sapiens
Source: Enrichr library Ligand Perturbations from GEO
Set type: genes differentially expressed after treatment with a ligand
Resource: http://www.ncbi.nlm.nih.gov/geo/

Up-regulated or higher (323):
B2M, GUCA2B, RELT, RPL26, IFI27, NDUFS7, NFKB2, STAP2, EDF1, LOC691807, NET1, PDZK1IP1, RCN1, CACYBP, ARG1, ITM2B, PRDX1, ATP1B1, PDIA6, GHITM, SEZ6, SOD2, PSMB4, RNF145, CERT1,
SLC37A1, SDC4, SLC35C1, KLHL7, UBE2E3, TMEM50A, FHL2, RPS20, SEL1L, HMX1, RGD1562079, RPS4X, CHMP5, RPS16, EPRS1, GTF2IRD1, ZCCHC18, RBBP7, MVP, XPOT, LOC100363005, LGALS3BP, GADD45A, TFRC, LOC102549726,
UFSP2, CCNG1, F11R, CXCL11, MARS1, KIF12, KRT7, SEMA4A, LRP11, RPS15, TMEM132A, HTATIP2, LTB, SQSTM1, NFKBIA, CSTF2T, ATP11A, RPS19, ERP29, RNF115, MAPKAPK2, CHGB, TMEM59, PARK7, AARS1,
LOC102556004, LCP1, CMBL, IAPP, TSPAN4, CNPY2, PGPEP1, TOMM7, HSPA5, TRIB3, IGF1R, NBR1, CLIC1, CISD1, EPCAM, FOXJ3, DDIT3, ASNS, ID3, IGFBP7, SIRT5, HSPA8, CADM1, NACA, RGD1304567,
DDRGK1, MGST1, MOGS, DGCR2, CLIC2, RPL23, STARD5, ETS2, CDH1, POMP, PRPH, CD81, GAS5, ODC1, CLSTN1, IFITM2, PACC1, PCP4, LAMP2, FTL, PSMB8, TXN, NPTN, TMT1A, UBD,
PSMA6, CYSTM1, RPS7, LOC100912996, TMSBL1, RPL23A, COPS6, RPS14, IFI27L2B, AGRN, LOC652955, G0S2, ALCAM, UGT1A7C, NUDT11, PCBP1, LONP2, RPL32, DZIP1L, ID1, GLRX3, CTSA, STING1, PFDN5, ANXA4,
RPS27, LY6E, CTSF, BCCIP, SNX25, RPS21, GOLM2, ELOB, FUCA1, CYB5A, PLXNB2, NFKB1, RGD1310553, TMX2, PSMB9, SPINT1, RPL36AL, MSMO1, EMC7, LOC100911177, LOC100910973, DHCR24, PSME1, UBC, SLC44A4,
ATF5, BACE2, LASP1, RPL7A, SPNS2, PSAT1, PSME2, SERINC3, LOC678880, CKMT1B, NDUFV2, TM9SF2, CXCL10, RAP1GAP2, RPS6, OST4, NOP53, BTG1, OCIAD2, CPE, GRN, ST14, RPL36A, SULF2, FNDC3B,
ATP8B1, IL13RA1, MEA1, CAND1, PRKCSH, RPS11, SDHB, LOC500956, RNF14, PPP4R2, MFN2, SCG3, PARP8, NDUFB2, SNRPEP2, LPL, MYCBP2, DERA, NPC2, RTBDN, LOC100360342, CTSB, CALR, STARD10, SUGT1,
LOC100360150, HEXB, EIF3F, RPL15, ATP5MC1, ATF4, RPL37, SUN2, SCG2, P4HB, TMEM98, IFI30, ERAP1, ALDH18A1, RPL17, GGH, ACSL4, WNT4, ATF1, CLTRN, PDCD5, RPL10, MICALL2, NUP210, LOC679739,
PPP1CC, LOC686120, RPN1, S100A5, PTPRN2, LOC100365106, VAMP3, DPP7, RPL5, PLPP1, SOD1, RPS18, RPS17, RPL12, ARPC3, FAT1, SMIM22, ATP2A3, IRF1, GC, APLP1, ERLIN1, RPS25, RPL9, RPS3A,
CCDC86, TNIP1, CUTA, CACNA2D1, RNASET2, SLC3A2, SLC2A2, RPL22L1, EIF3I, WDR77, LAMB3, COPG1, GPRASP1, DDOST, SDF4, PGRMC1, RPL13A, RCN2, NPDC1, CTSL, RT1-CE16, CTNNA1, LOC100362049, STX7, DDC,
PSMB10, MUC13, SPINT2, NDUFB5, LTA4H, MANBA, RBM3, EXOC6, RPL4, CXCL1, ABCC8, UGT2B7, SELENOS, TMEM147, ABCG3L4, IDH2, GOLM1, TAPBP, PCSK2, YARS1, ESRP1, RPS15A, CD82

Down-regulated or lower (277):
SEPTIN9, YWHAE, ATAD1, CDK2AP1, EIF4H, SF3B4, ETV1, KIT, PFN1, DEPDC1, NDUFC1, DDX3X, MIF, ACTB, ARF5, XPO1, SNRPN, TPM4, PDHB, MID1IP1, COX7A2, YWHAQ, RPLP0, SUB1, PEBP1,
HADH, NSG1, SRSF1, PTMS, HNRNPAB, TM4SF4, CDKN3, GPD1, ST6GAL1, LOC100912093, UFM1, FGL2, PLCXD3, HMGN2, LOC301124, VDAC1, TUBA4A, NUCLEOLIN, EIF4EBP2, PTMA, DDX41, RAB2A, OXR1, RC3H2, DAZAP2,
NNAT, FIS1, EIF4A1, CPNE9, RPRML, PPP1CA, HAP1, PCNA, HNRNPL, OAZ1, GPI, STC1, SETD8-PS1, CCNI, PLK1, PTBP1, ZFR, MT-CO2, CORO1C, NDUFA12, NUCKS1, PRNP, ZNRF2, SNCB, COXFA4,
MT-CYB, BSG, BTG3, SQLE, VGF, MAPRE1, RPA3, YWHAZ, ERH, ATP1A1, TNS3, UBQLN1, HNRNPA2B1, SKP1, PKM, HNRNPD, GCH1, DYNLL1, POLR2L, PKIB, CFL1, HSD17B12, REM2, RNF10, SNRPF,
ROMO1, MACROH2A1, ARHGDIG, GRINA, PCSK1N, VWA5B2, PFDN1, GNB2, UBE2L3, FUS, HNRNPK, QDPR, STMN1, HMGB1P1, UBE2C, CALM2, TUBB4B, TPT1, ATP5MC2, HNRNPU, STIP1, EIF4G2, ALDOB, GSTM7, KPNA2,
HSP90AA1, H2AJ, BIRC5, SRSF5, NUCB2, ZFAND6, RABAC1, ATP5F1B, POC1B, TOP2A, CCND2, EIF1, CCNA2, NOP10, CDK1, DHFR, PA2G4, ETNK1, ATP2A2, HIGD1A, UQCRB, SLC25A1, SYT5, TUBA1C, KRAS,
SRSF2, SDCBP, H3-3B, PDAP1, MATR3, LOC363306, HRAS, RWDD4, KMT5A, FKBP1A, ZCCHC12, BANF1, CYB5R3, ENTPD3, MT-ND3, GHR, CKS2, HNF1A, CCNB1, LOC691995, CNOT6, RAD21, NDRG1, LRRC73, GPRIN1,
YTHDC1, HMMR, RHOA, LSM2, SUMO2, KIF20B, FUCA2, DAZAP1, DSTN, TUBB, CAP1, SLC25A5, AP1S1, TAGLN2, LOC100910996, ARHGAP33, NAP1L5, U2AF1, MCF2L, SWI5, HNRNPH1, UBE2S, DCTN3, COX5B, YBX3,
SET, SNRPD3, HMGB3, COX7B, RAMP1, GNAS, RCAN1, HMGB2, NR4A2, MARK3, PAM, HSP90AB1, PTTG1, P4HA1, TMED2, CNN3, ARF1, CCK, INS1, GAST, UCP2, PLGRKT, MBNL2, MRPL27, SLC12A2,
ECT2, LOC501091, PRELID1, RPS29, PRLR, LDB1, TXNIP, NR2F2, MT-ND2, SNAP25, NCBP1, MLXIPL, EIF5A, EIF5B, PCBD1, HNRNPA0, RAP1B, FAM111A, CEP20, PPP1R14B, UBA1, NDUFA3, ELOVL2, PTPRN, LOC683077,
IQGAP1, CD164, CASR, PRKAR1A, TPD52L1, CSRP2, ATP5PF, RGD1306058, KIF11, HNRNPUL1, COX6A1, OGA, COX8A, SELENOT, MKI67, PPP2R1A, CPEB4, PTPRS, DOCK11, CENPF, PRC1, GCG, DNAAF5, APP, GDE1,
GAPDH, GUCY2C

Set: Interleukin 1β_rat_insulinoma cell line_GDS4332_ligand:191
Study: GDS4332
